Organism: Mus musculus (genes given as human orthologs)
Source: Harmonizome dataset RummaGEO Gene Perturbation Signatures
Set type: gene perturbation
Association: gene-gene perturbation associations by differential expression of genes across RNA-seq samples from NCBI GEO
Measurement: gene expression by RNA-seq

Increased expression (372):
ABCB1, ABCB10, ABCG2, ABCG5, ABCG8, ACAA1, ACADL, ACADM, ACADVL, ACBD5, ACSM3, ACSM5, ADCY6, ADHFE1, ADORA1, ADRB3, AGXT2, AIFM3, AK4, AK6, AKR1A1, ALAS2, AMDHD2, ANO10, ANXA7,
AP3B1, APOOL, AREL1, ARHGAP42, ARL6IP1, ARRDC3, ARSA, ASNS, ATG12, ATG14, ATG16L2, ATG4D, ATP11C, ATP6V1C1, ATP9A, ATXN7L1, AVL9, BAG4, BARX1, BDNF, BEST1, BMI1, BNIP3, BRAP, BRIP1,
C6, C9orf72, CAGE1, CASK, CAST, CASZ1, CAV1, CBLC, CCDC30, CD36, CDK19, CEACAM16, CEBPE, CELF2, CFAP54, CHPT1, CHST3, CHUK, CIART, CLCN2, CLDN10, CLMN, CLSTN3, CNPPD1, COA5,
COA7, COASY, COBLL1, COL5A3, COQ7, COX19, CREBRF, CUX1, CYP2E1, CYP2U1, CYP7B1, D2HGDH, DBP, DBR1, DCAF8, DDHD2, DECR1, DEPTOR, DIAPH2, DMAC2, DPY19L3, DYNC1LI1, E2F1, ECH1, ECHDC2,
ECI1, EHHADH, EIF4B, EIF5, ELOVL3, ENPP2, ENPP3, ENPP5, EPB41L5, EPHX2, ERBIN, ERC2, ESD, ETFBKMT, EXPH5, F2R, FAM91A1, FANCL, FBXL20, FBXO9, FCHSD2, FECH, FEZ2, FH, FITM1,
FLCN, FN3K, FNIP1, FOXN3, FZD6, GADD45A, GAL3ST1, GAREM1, GATB, GBE1, GDE1, GMFB, GNA12, GNAI1, GPAT4, GPCPD1, GPR176, GPRASP3, GPRIN3, GRM8, GRSF1, GTF2A2, GTF2H1, GYS2, HAPSTR1,
HCAR1, HCAR2, HCRTR2, HERC4, HNMT, HOOK2, HPRT1, HSD17B11, HSD17B4, IARS2, IMMT, IPO9, IREB2, ISL1, KANSL1L, KCMF1, KCNC4, KCNMB4, KLHDC7A, KLHL24, KMT5A, KRT14, L2HGDH, LACTB, LDHD,
LETMD1, LGALS1, LIMA1, LIPE, LPIN2, LPL, LRP2BP, LRP6, LRRFIP2, MAGEE1, MAP2K5, MARCHF5, MARCHF7, MARCHF8, MAT2B, MCL1, MCM10, MCTP2, MECP2, MEIG1, MFN1, MGRN1, MIA2, MINDY3, MOB1B,
MOGAT1, MRPL9, MRPS30, MTM1, MTMR1, N4BP2, NALF2, NARF, NBN, NCAM2, NDEL1, NGEF, NGLY1, NHLRC2, NHSL3, NLN, NOX4, NPTN, NR1D2, NR2C2, NR3C2, NT5DC2, NUDT7, OCIAD2, OLIG1,
OPLAH, P2RX4, P2RY2, PAK1IP1, PARD3, PARD3B, PCSK4, PDCD10, PDHA1, PDXDC1, PEDS1, PER3, PEX11A, PFKM, PHF3, PHYH, PI4KA, PITX3, PLA2G6, PLD6, PLEKHA5, POLG2, PPARA, PPARG, PPY,
PRKAA2, PROS1, PRSS8, PRXL2A, PTGR2, PTPN3, PYCR3, RARRES1, RASSF3, RB1CC1, RC3H1, RD3, RETSAT, RHOQ, RIOK3, RNASEH2A, RNF115, RNF186, RNF19B, RNF8, RPH3AL, RPP40, RPS6KB1, RTCA, RUFY3,
SCAMP1, SCG2, SCP2, SEL1L3, SEMA5B, SERPINA7, SFMBT1, SH3BGRL2, SH3D19, SH3GLB1, SIX1, SLC15A5, SLC16A13, SLC18A1, SLC22A15, SLC23A2, SLC24A4, SLC27A1, SLC2A4, SLC2A5, SLC35E3, SLC35F2, SLC38A4, SLTM, SMG6,
SOCS7, SORD, SOSTDC1, SOX13, SPATA24, SPTLC3, SST, STBD1, STK35, STRAP, STXBP3, SUGCT, SUSD4, SWAP70, SYNE2, SYNJ2, TAFA5, TBC1D15, TCAIM, TCEA3, TDO2, TEF, TIAM2, TIFA, TIMM9,
TIMP4, TLE3, TMC7, TMEM131, TMEM131L, TMEM243, TMEM271, TMF1, TMX4, TNC, TNFRSF19, TNFSF13B, TNPO1, TPMT, TRIB1, TRIM10, TRIP4, TRPM7, TSC1, TTC39C, TXLNG, UAP1L1, UBE2G1, UPB1, UPF3A,
UPF3B, UPP2, UQCC5, URI1, USP2, USP3, UTP3, VEGFB, VPS41, VWA8, WASHC2C, WDFY1, WEE1, WWTR1, YAF2, YDJC, ZFHX3, ZMYND11, ZNF445, ZNF639, ZNF775, ZNRF1

Decreased expression (335):
TMEM268, PRLR, POFUT1, DDC, LEPROTL1, EVC, PYGO1, SLC16A1, SGSM1, FPGS, ABHD2, ETNPPL, MREG, SDC1, CBR1, SLC16A6, USPL1, F7, FRK, GID8, COL15A1, TNFAIP2, NOTUM, PLIN5, CNPY4,
APOBEC2, SLC45A2, ZBTB21, AFP, GTF3C5, TMEM218, SLC45A3, DDIT4, ACY3, CBS, FMO2, TUBB2A, TMPRSS2, FZD7, SMARCD1, EWSR1, KLHL13, SELENOI, ZNF316, F13B, ST3GAL6, SLC6A13, ALG8, CYP17A1, EVC2,
CXCL12, TUBB4B, SPACA6, GNB1L, CHST13, TSPAN14, FBP1, PACC1, KLHDC7B, SLCO2A1, FMO1, MME, PTPRK, TCF24, ITSN1, SYNPO, PDK4, RSAD2, SULT1A1, RNF141, SKI, HDHD3, SLC30A10, CCDC66, PPARD,
ITGA5, DNMT3B, PRPF40B, FGF1, DTX4, PXDC1, HSD11B1, BCO1, SRGAP3, LRTM1, TAT, LBR, S1PR3, ITIH2, PON1, SLC35A1, PTPN9, IGFALS, FKBP4, CAPRIN1, BLCAP, CCND1, ADRA1B, TCIM, KCNC3,
XK, LRATD2, ATF5, CNNM3, TMEM200B, G3BP1, BTG1, CXCL9, PON3, RARG, KLHL25, EHD1, FAM25A, SRSF3, NTRK2, DNAJC30, LASP1, MFSD2A, CLDN1, ASIC1, NECTIN1, TOR3A, KLHL26, FNDC4, NCKAP5,
TCN2, ALB, SYBU, MMD2, SPPL2B, ABCB11, PSMB11, PTGDS, ST3GAL4, SHISA8, ALG14, METRN, AGPAT2, SUMO2, TSC22D3, ECE1, ZNF205, CLIC3, NGFR, DDHD1, CCNJ, SMAGP, HGFAC, BMAL1, SRSF2,
LEAP2, MAL2, TEKT5, JOSD2, MTAP, HDGFL2, MTMR11, NPHP1, GM2A, TRIM69, DNAJA4, ASAP2, STEAP2, DCTN5, DNASE1L2, MPZL1, UTP6, SMIM15, RSPH4A, TJP3, SDC2, RNF144A, AASDH, FMO3, NDRG1,
STAT2, SEPTIN9, MMP14, SLC25A25, ENHO, DESI2, STAT5A, EIF2S3, CRLS1, SLC35B4, CDX4, KIFAP3, IL11RA, CELSR1, HEXB, GLDC, SLC34A2, CALD1, C6orf118, ALYREF, A1BG, ST3GAL1, IYD, DAPK2, GLIPR2,
LRFN3, TFCP2, NPAS2, TMEM273, ABTB2, HAL, TAFA2, SLC17A4, MFSD6, AFM, SHANK2, ZNF865, RBPJ, FOXS1, TUBA1C, TEX9, GYPC, FER1L5, CLSTN2, GREB1L, GATD1, ENPEP, RFK, ZNF672, LOXL4,
PLA1A, PDE9A, TIMELESS, CMPK2, SLC25A45, PRKAR1A, PNKD, FXYD1, CHIC1, CAMKK2, CDCP1, SLC13A3, AMT, C8orf74, SALL1, CGN, LONRF3, NET1, LRRFIP1, RNF144B, P2RY4, TM6SF2, TRIM24, FZR1, SMARCA4,
PAK1, SPATA6L, GASK1A, UBA7, SHB, SLC29A1, TMIE, TSSC4, TENT5A, NFIL3, LY6E, LEO1, G6PC1, EXOSC10, U2AF1, RDH5, SLC25A15, NRN1, IL4R, CORO7, AVPR1A, ESR1, AGXT, ATP2B2, C17orf78,
DGLUCY, EEF1AKMT2, NID2, PAXX, MCU, PCIF1, DMAP1, MBL2, NT5E, CDKN1A, PRAF2, CUX2, ITIH5, FAM81A, XRRA1, DHX58, LGALSL, ABCA2, DPP9, BCHE, SOCS5, LECT2, RUSC2, CD164, IRF2BP2,
RPL7L1, SKIL, GSS, ANP32E, PCP4L1, CTSC, LNX2, BAIAP2, SNX12, CHKA, CRIP2, SUMO3, VTCN1, CIT, AMDHD1, RXRG, MTHFR, PNP, PRELID2, LAMA1, H3C13, LCN12, C2orf68, AHCTF1, SLC17A1,
SLC25A44, ISG15, PTER, HAO2, PTH1R, IL17F, PPP1R3B, CANT1, CYP39A1, CLPX

Gene list: GSE160373_5_v_3_pparg_mouse
gavaged 0.5% cmc 28 days [wt strain c57bl/6 liver sex male wild type agent 0.5percent vs gavaged dehpï¼x88625 mg/kg bwï¼x89 90 days [ko strain c57bl/6 liver sex male macrophage specific pparg knockout agent bw) (RummaGEO, )
Study: GSE160373
Link: https://rummageo.com/term-search?q=GSE160373
